# Ht1080 Expressing Ha-Hzfat-Egfp Egfp GSE145651 1

Organism: Homo sapiens
Source: Enrichr library RNAseq Automatic GEO Signatures Human
Set type: genes differentially expressed between conditions of a GEO RNA-seq study

Up-regulated or higher (250):
A1CF ABCC6P1 AC009014.3 AC016549.1 ACO1 ACRBP AGO2 ALDH1L2 ALX4 ANKRD42 ARHGEF26 ARL14EP ASB15 ATAD2B ATR BCDIN3D BMAL1 BMS1P1 BSN CASS4 CBX5 CCDC169 CCT6A2P CDKL3 CEP68
CFAP100 CFAP263 CFAP53 CFAP69 CH17-64J14.4 CLBA1 CLEC5A CLHC1 COL20A1 CREB1 CREB5 CRYBB2P1 CTA-714B7.4 CTB-16J4.1 CTSC DCAF17 DENND4A DGKI DNA2 DNAH12 DNAH14 DNAI4 DNAJB5 DNASE1 DOP1A
DPH5 DPY19L2P1 DRC3 DYNC2H1 DZIP3 EEF1GP4 EFCAB6 ENOSF1 EP400P1 EPHX3 ERCC4 ESR2 ETF1P2 EYS FAM120B FAN1 FBXO15 FBXO21 FBXW8 FGF13 FGF7 FRK FRZB GDAP1 GJB7
GPATCH2L GPM6B GRHL2 GRIP1 GS1-124K5.2 H4C2 HCFC2 HIF1AN HK3 HSPA1A HSPA6 HSPBAP1 HYDIN ICE2 IFNA20P IMPA1P1 INTS2 INTU IQCH ITGB1BP2 ITIH6 JMJD1C KCNJ14 KCNMB2 KCNV2
KDM4C KIAA0753 KIAA0825 KLHL23 LHX4 LINS1 LMBRD2 LMOD2 LONP2 LRRC27 LRRC34 LRRC37A LRRC49 MARCHF1 MB21D2 METAP1D MGAM2 MLYCD MMP19 MOK MORF4L1P7 MSS51 MTCYBP14 MTHFD2L MUC20
MYEF2 MYH13 MYH4 MYH8 MYLK3 MYRFL MYSM1 NAA25 NAIP NEB NEK9 NEU3 NPIPB9 NRG4 NSFP1 NUDT3 OSCP1 OTOA PACRGL PCNX2 PCNX4 PGM5 PHF20L1 PI15 PNLDC1
PRKDC PRR3 PRSS37 PSMC1P7 PTGDS RAB39B RAPGEF6 RARRES1 RBAK RFX3 RGPD6 RIMOC1 RNF169 RP1-290F12.3 RP11-111F5.5 RP11-115A14.1 RP11-144O23.22 RP11-159D12.5 RP11-462B18.3 RP11-467M13.3 RP11-536C10.3 RP4-714D9.4 RRP8 SACS SCAND2P
SEC23IP SENP1 SERPINI2 SLA SLC13A4 SLC60A1 SLCO5A1 SNORC SNRPGP4 SOWAHD SPEF2 SPON1 SPTLC3 SSX2B TAS2R5 TCTN1 TECTA TEX9 TG THADA THAP10 THUMPD2 TLL2 TMEM232 TMEM260
TMPRSS11D TNKS TNXB TOGARAM1 TOGARAM2 TRIM66 TRIT1 TRMT10B TRPC7 TTC12 TUT7 UBE3D UBLCP1 UBR1 UBR3 UGGT2 UGT1A1 USP37 USP49 USP53 VGF VSTM5 WDFY3 WDPCP WDR33
WDR35 WNT2B YTHDC2 ZBTB10 ZBTB48 ZGLP1 ZNF101P2 ZNF132 ZNF14 ZNF182 ZNF214 ZNF26 ZNF397 ZNF557 ZNF585A ZNF619 ZNF655 ZNF670-ZNF695 ZNF7 ZNF773 ZNF800 ZNF814 ZNF875 ZRANB3 ZSCAN12

Down-regulated or lower (250):
AC012314.1 AC012314.2 AC012314.3 AC012314.4 AC012314.5 AC012314.6 AC104534.3 AC243587.1 ADAP1 AGRN AKR1B1 AKR1C3 AMDHD2 ANPEP APH1A APOL1 APOL3 ARHGAP24 ARID4A ARPC1B ARRDC3 ARSK ATXN7L3 BBC3 BEX3
BSG BST2 C1S C3 CALR CBR1 CCDC144NL CCDC54 CCL3 CCL3L3 CCN1 CCN3 CD70 CD81 CD99 CDH12 CDKN1A CDKN1B CFB CHMP4B CHPF CITED2 CLCF1 CMPK2 CNP
COL6A1 COL6A2 COMMD7 COMT CRELD2 CRIP2 CSAG3 CSF1 CST3 CTSD CTSL CTSZ CXCL10 CYB5R3 DIPK2A DLX2 DTX4 ECE1 EHD2 ELF4 ENTREP3 EPDR1 EPS8L2 EVPL FDXR
FGR FKBP2 GADD45B GASK1B GDF15 GDI1 GET4 GH1 GIT1 GLA GLMP GMPR GNAS GNB2 GOLM1 GPC1 GPRC5B GRN GUK1 H1-0 H2AC25 H3-3B H3P6 HECTD3 HEPH
HES4 HEXIM1 HLA-A HLA-B HLA-C HLA-E HLA-F HMGN2P5 HMGN3 HOXA9 ICAM1 ID2 IDO1 IER2 IER3 IER5 IFI27 IFI30 IFI35 IFI6 IFIT1 IFIT2 IFIT3 IFITM2 IGSF8
IL12A IL15RA IL4I1 IL7R ING1 INPP5D ISG15 JUNB JUND KLF11 LGALS3BP LGALS9 LGMN LGR6 LMAN2 LRATD1 LRP1B LRPAP1 LTBR LY6E MARVELD1 MELTF METRNL MFSD12 MGAT4B
MKNK2 MOV10 MT2A MYDGF MYLIP MZT2B NCF2 NDUFB7 NDUFS5 NECTIN2 NFKBIA NKX6-1 NLRC5 NME1-NME2 NPY1R NRBP1 NUCB1 OAS1 OPTN P4HB PARP10 PDGFA PDGFRL PDIA3 PDLIM7
PHLDA3 PIERCE2 PIM1 PKM PLA2G15 PLCB3 PLIN3 PLK3 PLXNB2 PMAIP1 PNPLA2 PRDM1 PROCR PRX PSMB9 RAB29 RAB5IF RBCK1 RGS2 RNF44 ROCK1P1 RPLP2 RSAD2 S100A10 S100A11
S100A2 SAA1 SAC3D1 SAMD9 SAMD9L SAT1 SDF4 SERF2 SERPINA1 SERPINH1 SHFL SLC15A3 SLC2A4RG SLC44A2 SLC75A1 SLC9A9 SMPDL3A SNAI1 SNAPC2 SOCS1 SPCS1 SPTA1 SQSTM1 SSNA1 TAP1
TAP2 TAPBP TAX1BP3 TIMP2 TLE5 TLR3 TMBIM1 TMED9 TMEM50A TMSB10 TNFSF13B TNFSF9 TNIP1 TOB1 TP53I3 TP53INP1 TUBB2A TWF2 TXNIP UBB WARS1 WBP2 ZC3H12A ZFAT ZNF711

Study: GSE145651
